Organism: Homo sapiens
Source: Harmonizome dataset LINCS L1000 CMAP CRISPR Knockout Consensus Signatures
Set type: gene perturbation
Association: gene-gene associations by differential expression of gene A following perturbation of gene B
Measurement: gene expression by L1000 assay

Increased expression (250):
SLPI, S100A8, S100A9, CA2, CSTA, SPRR3, CXCL8, S100A7, KRT13, PDZK1IP1, LTF, KRT14, XIC, PI3, KRT15, KRT23, CLTB, GABRP, FABP7, SSBP2, CARMIL1, THBS2, IFIT1, CRABP2, TNFSF10,
ISG20, PITX1, MT1X, IFIT3, AQP3, PLAUR, RAB11FIP1, CRK, KLK10, KRT5, TRIM29, SERPINB4, DEFB1, MUC5AC, TNIP1, TNFAIP3, SERPINB1, SPRR1A, COG7, BAX, SERPINB5, MAFF, KRT7, CXCL12, LCN2,
SPRR1B, IFITM3, MT1HL1, TPM4, ANXA1, POLR2I, UBE2L6, RHCG, ADO, ATF3, CHMP1B, BBOX1, KRT17, EGR2, CRYAB, RSL1D1, RFC2, ABLIM1, TACSTD2, MAL, PLIN3, SERPINB3, DSG3, IL1RN, CD52,
LY96, PADI2, WDR7, MX1, KRT6A, LAMP3, GSTP1, IFI16, TMEM45A, LCP1, MT1H, FABP5, ISG15, CDKN1A, POLDIP2, LY6D, CD59, ARMCX2, FGFBP1, MVP, FOSL1, TFRC, TAGLN2, KLF6, HERC6,
DHRS9, IFI27, SRPX2, LMO2, VAMP8, MT1F, FOXG1, ATP6V1D, SNCA, IER3, ZYX, CLCA4, CYP4B1, PPP1R15A, DOK5, MMP9, BEX4, EIF2S3, KRT19, CNN2, MUC5B, XPO7, PPBP, MT2A, TWF2,
PHLDA1, PSMB8, TFPI2, BHLHE41, MED6, SLC6A14, AKAP12, FABP4, ALDOA, SP110, ANXA2P2, IFITM1, IFRD2, RASGRP1, OAS2, CTTN, EIF4EBP1, AP1S1, WWC1, GALNT6, NFKBIA, CD74, NOP16, CTSS, ETHE1,
KRT16, OXTR, NIBAN1, POLR2D, SPRR2B, S100A2, KRT6B, S100A12, SCEL, HMOX1, PROM1, TRIM16, DEFB4A, MME, SPINK5, RGS10, LSP1, EGR1, ZMAT3, SCGB2A2, AKIRIN1, HTRA1, LAT2, TNNT1, PIM1,
TXNDC9, RFTN1, GYPC, CALML3, CLDN8, ADM, STMN2, SELL, PTHLH, ZNF652, AK4, CD55, RGCC, CHI3L2, IFITM2, MT1E, ASS1, TSPAN31, CLDN10, CDK14, CSRP2, LTB, HLA-B, P2RX5, STAT1,
KLK7, RPP14, RAP1B, TCN1, HLA-F, LYPD3, SPINT1, NDRG2, SUSD4, CX3CR1, PLSCR1, ANXA3, PLEKHJ1, BCL3, CYB5A, CAPNS1, F3, GBP2, BEX3, COX6B1, S100A14, ZNF91, KLK13, RUNX1, SOSTDC1,
SLC2A1, SERPINB8, DDX11, MBOAT7, TSPO, TUBA4A, NQO1, ETFB, BPGM, MCL1, RIMBP2, NEBL, TIMP2, LDLR, RSAD2, SAMD9, TFPT, PLK2, FXYD5, CREB3L1, SOWAHC, CAPG, SSR3, CCDC6, YIPF5

Decreased expression (249):
RPS4Y1, TPSAB1, LGR5, IGFBP5, KDM5D, EFNB2, EIF1AY, TBX3, AGR2, PCP4, REG3A, CD320, PLPP1, RNASE1, DES, LUC7L3, GNA11, KANK1, CHKB, ACSL5, SPARCL1, SDC3, FOXF1, UGT2B17, FABP1,
CADM1, HMGB3, CAV1, KANK2, CPB1, BMI1, TSPAN7, JCHAIN, PPP3CA, BCHE, COLEC12, SPOCK1, SLC26A2, PLCB3, PLA1A, REG1A, USP7, COL4A5, TYMS, CDC42EP3, MGP, ADGRF5, PTCH1, PRUNE2, SUN1,
ZDHHC11, REV3L, CDH17, SMTN, PNISR, TBL1X, NBPF10, DYNLL1, NBL1, UPF3A, MERTK, MAP7, ZMIZ1, ZBTB20, NPY, TARDBP, PGGHG, RAMP1, SVIL, PTP4A3, CCND2, ZEB1, ELOVL5, PRKCZ, HEPH,
DEGS1, NECTIN3, TULP4, ITPR3, RPS6KA5, APOD, PMP22, FBLN1, TSPAN12, SLC37A4, CASP10, PAGE4, ABCC4, MSX1, LMO3, CROCCP2, TMEM106B, PDLIM3, TMEM106C, PDZRN3, FAM13A, KLK2, SH3BGRL, ARHGEF12, SLC22A3,
PNN, OLFM4, CRISPLD2, RAPSN, SRSF11, DMBT1, RRAGA, FUBP1, AGPAT5, DEFA5, CHN2, TXNIP, PLOD2, COL4A3, NCOA2, DAAM2, AGAP1, DDX3Y, PTPRD, EPHB2, FRZB, JPT2, OGT, DAPK1, SYNE1,
ZBTB38, MFHAS1, WSB1, FBXL5, TNC, SPEN, CNN3, ZBTB18, ADAM9, COL6A2, HNRNPR, HMGB1, PDPK1, SCD, SCUBE2, AGTR1, ZZEF1, ADIRF, MSANTD2, DDAH1, VPS13C, BAG2, AKR7A2, ARGLU1, CDK8,
RASL12, ARHGAP29, MAGED1, P2RY14, IL11RA, CBX1, SI, MPRIP, LTBP2, CD46, ATP8A1, MYH11, RERE, AKR1C3, NOTCH2NLA, APLP2, AKAP7, MTCL1, HDAC4, PPA2, DNAJA3, PMS1, MN1, LGR4, GRIA2,
KAT2B, NPR2, SORBS1, MYO5C, BLTP1, KLK3, RUFY3, LSS, MICALL2, IL13RA2, RXRA, MAF, C2CD5, CDC20, OSR2, USP32P2, HNRNPA3, SEC23A, PTP4A1, UFL1, NIPSNAP2, ZMYM2, ANKRD17, PRKAR1A, ANKRD10,
PDZRN4, IL33, RACGAP1, SAFB2, INTS6, CDK5RAP3, SKP2, PDGFC, PLA2G2A, SMC4, RPA1, MAOA, HMGN5, PDE4D, TNIK, ALDH3A2, SPATA20, EML3, PRDX4, RNF43, GIPC2, REV1, AMT, KIF18B, RAD21,
DGKD, ACADVL, SEPTIN2, SFTPB, TIMP3, PBLD, GEM, NAA40, METRN, CCDC92, ZCCHC14, TMX4, PRP4K, CCNL2, ABCB6, CFTR, ERBB2, TSPAN13, KCNAB1, REG1B, NPC1, PHLDB1, ANXA4, BTBD3

Set: CDCA7
cell division cycle associated 7. This gene was identified as a c-Myc responsive gene, and behaves as a direct c-Myc target gene. Overexpression of this gene is found to enhance the transformation of lymphoblastoid cells, and it complements a transformation-defective Myc Box II mutant, suggesting its involvement in c-Myc-mediated cell transformation. Two alternatively spliced transcript variants encoding distinct isoforms have been reported. [provided by RefSeq, Jul 2008] (NCBI Entrez Gene Database, 83879)
Link: https://ncbi.nlm.nih.gov/gene/83879
